alimemazine-5881
Homo sapiens, Harmonizome dataset CMAP Signatures of Differentially Expressed Genes for Small Molecules

Set type: small molecule perturbation
Association: gene-small molecule associations by differential expression of gene following small molecule perturbation
Measurement: gene expression by microarray

Increased expression (99):
- RBM12B-AS1 (RBM12B antisense RNA 1)
- EMX1 (empty spiracles homeobox 1)
- GASK1B (golgi associated kinase 1B)
- HDAC5 (histone deacetylase 5)
- PKP3 (plakophilin 3)
- HLCS (holocarboxylase synthetase)
- CASP5 (caspase 5)
- AGO4 (argonaute RISC component 4)
- SIRT3 (sirtuin 3)
- CA9 (carbonic anhydrase 9)
- MAL (mal, T cell differentiation protein (MAL blood group))
- YBX3 (Y-box binding protein 3)
- PRDM14 (PR/SET domain 14)
- TMEM8B (transmembrane protein 8B)
- CFHR2 (complement factor H related 2)
- NFKB2 (nuclear factor kappa B subunit 2)
- KRT34 (keratin 34)
- RUNX1-IT1 (RUNX1 intronic transcript 1)
- TSPAN8 (tetraspanin 8)
- HFE (homeostatic iron regulator)
- SIGLEC6 (sialic acid binding Ig like lectin 6)
- SPOCK2 (SPARC (osteonectin), cwcv and kazal like domains proteoglycan 2)
- GNS (glucosamine (N-acetyl)-6-sulfatase)
- ZCWPW1 (zinc finger CW-type and PWWP domain containing 1)
- NDRG1 (N-myc downstream regulated 1)
- FOXN2 (forkhead box N2)
- NT5M (5',3'-nucleotidase, mitochondrial)
- GPRC5B (G protein-coupled receptor class C group 5 member B)
- SAMD4A (sterile alpha motif domain containing 4A)
- CPNE7 (copine 7)
- SYT1 (synaptotagmin 1)
- TNFAIP3 (TNF alpha induced protein 3)
- ZNF500 (zinc finger protein 500)
- RAB2A (RAB2A, member RAS oncogene family)
- SPP1 (secreted phosphoprotein 1)
- HAUS5 (HAUS augmin like complex subunit 5)
- SIT1 (signaling threshold regulating transmembrane adaptor 1)
- HERPUD1 (homocysteine inducible ER protein with ubiquitin like domain 1)
- PARP3 (poly(ADP-ribose) polymerase family member 3)
- MYBPC2 (myosin binding protein C2)
- CYTH3 (cytohesin 3)
- HSPA5 (heat shock protein family A (Hsp70) member 5)
- JUND (JunD proto-oncogene, AP-1 transcription factor subunit)
- RELB (RELB proto-oncogene, NF-kB subunit)
- HSD17B14 (hydroxysteroid 17-beta dehydrogenase 14)
- TUBD1 (tubulin delta 1)
- IPO8 (importin 8)
- RBMS2 (RNA binding motif single stranded interacting protein 2)
- STK3 (serine/threonine kinase 3)
- MEAK7 (MTOR associated protein MEAK7)
- PRR3 (proline rich 3)
- ELSPBP1 (epididymal sperm binding protein 1)
- MMP13 (matrix metallopeptidase 13)
- TTC38 (tetratricopeptide repeat domain 38)
- NIPAL2 (NIPA like domain containing 2)
- AGRP (agouti related neuropeptide)
- WWOX (WW domain containing oxidoreductase)
- BMP8A (bone morphogenetic protein 8a)
- INHBA (inhibin subunit beta A)
- PILRA (paired immunoglobin like type 2 receptor alpha)
- TNFAIP1 (TNF alpha induced protein 1)
- ALDOAP2 (ALDOA pseudogene 2)
- KCND3 (potassium voltage-gated channel subfamily D member 3)
- CRLF2 (cytokine receptor like factor 2)
- PKNOX2 (PBX/knotted 1 homeobox 2)
- RAD51B (RAD51 paralog B)
- HIF1AN (hypoxia inducible factor 1 subunit alpha inhibitor)
- SLC48A1 (solute carrier family 48 member 1)
- ZER1 (zyg-11 related cell cycle regulator)
- TRIB3 (tribbles pseudokinase 3)
- LCOR (ligand dependent nuclear receptor corepressor)
- KLHL25 (kelch like family member 25)
- TBCD (tubulin folding cofactor D)
- GLP1R (glucagon like peptide 1 receptor)
- NF2 (NF2, moesin-ezrin-radixin like (MERLIN) tumor suppressor)
- ABCD4 (ATP binding cassette subfamily D member 4)
- ABCB6 (ATP binding cassette subfamily B member 6 (LAN blood group))
- MFGE8 (milk fat globule EGF and factor V/VIII domain containing)
- BIRC3 (baculoviral IAP repeat containing 3)
- LAIR1 (leukocyte associated immunoglobulin like receptor 1)
- DENND3 (DENN domain containing 3)
- SHMT1 (serine hydroxymethyltransferase 1)
- SPTLC2 (serine palmitoyltransferase long chain base subunit 2)
- DCTN2 (dynactin subunit 2)
- MTHFR (methylenetetrahydrofolate reductase)
- FCN1 (ficolin 1)
- ART1 (ADP-ribosyltransferase 1)
- UROD (uroporphyrinogen decarboxylase)
- KRIT1 (KRIT1 ankyrin repeat containing)
- ASPSCR1 (ASPSCR1 tether for SLC2A4, UBX domain containing)
- DDIT3 (DNA damage inducible transcript 3)
- RUNX1 (RUNX family transcription factor 1)
- LOC729164
- CHRNA4 (cholinergic receptor nicotinic alpha 4 subunit)
- FSTL3 (follistatin like 3)
- PTGS2 (prostaglandin-endoperoxide synthase 2)
- KLK13 (kallikrein related peptidase 13)
- MTMR11 (myotubularin related protein 11)
- IFNB1 (interferon beta 1)

Decreased expression (99):
- AKR1B10 (aldo-keto reductase family 1 member B10)
- ARL14 (ARF like GTPase 14)
- ARSJ (arylsulfatase family member J)
- ASB13 (ankyrin repeat and SOCS box containing 13)
- ATP10D (ATPase phospholipid transporting 10D (putative))
- B4GALNT1 (beta-1,4-N-acetyl-galactosaminyltransferase 1)
- B4GALT2 (beta-1,4-galactosyltransferase 2)
- BAG4 (BAG cochaperone 4)
- BDH1 (3-hydroxybutyrate dehydrogenase 1)
- BNC2 (basonuclin zinc finger protein 2)
- BTBD2 (BTB domain containing 2)
- C1orf159 (chromosome 1 open reading frame 159)
- CAMTA2 (calmodulin binding transcription activator 2)
- CCNE2 (cyclin E2)
- CDC42EP1 (CDC42 effector protein 1)
- CPVL (carboxypeptidase vitellogenic like)
- CSTF3 (cleavage stimulation factor subunit 3)
- CYP20A1 (cytochrome P450 family 20 subfamily A member 1)
- DARS2 (aspartyl-tRNA synthetase 2, mitochondrial)
- DCAF10 (DDB1 and CUL4 associated factor 10)
- DDX54 (DEAD-box helicase 54)
- DDX60 (DExD/H-box helicase 60)
- DYNC1I1 (dynein cytoplasmic 1 intermediate chain 1)
- EAF2 (ELL associated factor 2)
- EN2 (engrailed homeobox 2)
- ENTPD3 (ectonucleoside triphosphate diphosphohydrolase 3)
- ERMAP (erythroblast membrane associated protein (Scianna blood group))
- FAAP24 (FA core complex associated protein 24)
- FAM53B (family with sequence similarity 53 member B)
- FZD3 (frizzled class receptor 3)
- GATC (glutamyl-tRNA amidotransferase subunit C)
- GLDC (glycine decarboxylase)
- GPATCH2 (G-patch domain containing 2)
- GPHN (gephyrin)
- GTF2H2B (general transcription factor IIH subunit 2B (pseudogene))
- HIRA (histone cell cycle regulator)
- HIRIP3 (HIRA interacting protein 3)
- HIVEP3 (HIVEP zinc finger 3)
- HLA-J (major histocompatibility complex, class I, J (pseudogene))
- HOOK1 (hook microtubule tethering protein 1)
- HOXA4 (homeobox A4)
- HS1BP3 (HCLS1 binding protein 3)
- ID1 (inhibitor of DNA binding 1)
- IMPACT (impact RWD domain protein)
- KCNMB3 (potassium calcium-activated channel subfamily M regulatory beta subunit 3)
- KRT31 (keratin 31)
- LAMB2 (laminin subunit beta 2)
- LRP5L (LDL receptor related protein 5 like (pseudogene))
- MATCAP2 (microtubule associated tyrosine carboxypeptidase 2)
- MNS1 (meiosis specific nuclear structural 1)
- NDP (norrin cystine knot growth factor NDP)
- NHEJ1 (non-homologous end joining factor 1)
- NINJ1 (ninjurin 1)
- NOL12 (nucleolar protein 12)
- NPM3 (nucleophosmin/nucleoplasmin 3)
- NR1H3 (nuclear receptor subfamily 1 group H member 3)
- OPLAH (5-oxoprolinase, ATP-hydrolysing)
- PALMD (palmdelphin)
- PARP16 (poly(ADP-ribose) polymerase family member 16)
- PECR (peroxisomal trans-2-enoyl-CoA reductase)
- PLSCR4 (phospholipid scramblase 4)
- PMS1 (PMS1 homolog 1, mismatch repair system component)
- POLD1 (DNA polymerase delta 1, catalytic subunit)
- POLR3D (RNA polymerase III subunit D)
- PRKCD (protein kinase C delta)
- QTRT1 (queuine tRNA-ribosyltransferase catalytic subunit 1)
- RMND1 (required for meiotic nuclear division 1 homolog)
- RNF121 (ring finger protein 121)
- RNF141 (ring finger protein 141)
- RNF167 (ring finger protein 167)
- RPL23AP32 (ribosomal protein L23a pseudogene 32)
- SCN1B (sodium voltage-gated channel beta subunit 1)
- SCRN3 (secernin 3)
- SERPIND1 (serpin family D member 1)
- SH3BGR (SH3 domain binding glutamate rich protein)
- SIX1 (SIX homeobox 1)
- SLC25A23 (solute carrier family 25 member 23)
- SLC3A1 (solute carrier family 3 member 1)
- SMAD5 (SMAD family member 5)
- SMYD3 (SET and MYND domain containing 3)
- SUPT3H (SPT3 homolog, SAGA and STAGA complex component)
- SUZ12P1 (SUZ12 pseudogene 1)
- THOP1 (thimet oligopeptidase 1)
- TMEM209 (transmembrane protein 209)
- TMEM242 (transmembrane protein 242)
- TNS2 (tensin 2)
- TRAPPC11 (trafficking protein particle complex subunit 11)
- TRDMT1 (tRNA aspartic acid methyltransferase 1)
- TSPAN1 (tetraspanin 1)
- ZBTB48 (zinc finger and BTB domain containing 48)
- ZMYM3 (zinc finger MYM-type containing 3)
- ZNF204P (zinc finger protein 204, pseudogene)
- ZNF253 (zinc finger protein 253)
- ZNF254 (zinc finger protein 254)
- ZNF34 (zinc finger protein 34)
- ZNF408 (zinc finger protein 408)
- ZNF426 (zinc finger protein 426)
- ZNF442 (zinc finger protein 442)
- ZNF816 (zinc finger protein 816)
